Gene set: suxibuzone-2503
Species: Homo sapiens
Database: Harmonizome dataset CMAP Signatures of Differentially Expressed Genes for Small Molecules
Set type: small molecule perturbation
Association: gene-small molecule associations by differential expression of gene following small molecule perturbation
Measurement: gene expression by microarray

Increased expression (99):
- ABCB6 (ATP binding cassette subfamily B member 6 (LAN blood group))
- ABHD2 (abhydrolase domain containing 2, acylglycerol lipase)
- ABLIM1 (actin binding LIM protein 1)
- ADAM22 (ADAM metallopeptidase domain 22)
- AGGF1 (angiogenic factor with G-patch and FHA domains 1)
- AKAP8L (A-kinase anchoring protein 8 like)
- ALDOB (aldolase, fructose-bisphosphate B)
- ALOXE3 (arachidonate epidermal lipoxygenase 3)
- ALX4 (ALX homeobox 4)
- AMACR (alpha-methylacyl-CoA racemase)
- ANGPTL2 (angiopoietin like 2)
- ATP1A3 (ATPase Na+/K+ transporting subunit alpha 3)
- B9D1 (B9 domain containing 1)
- BFSP1 (beaded filament structural protein 1)
- BMP1 (bone morphogenetic protein 1)
- CACNB4 (calcium voltage-gated channel auxiliary subunit beta 4)
- CALML3 (calmodulin like 3)
- CCDC88A (coiled-coil and HOOK domain protein 88A)
- CDC14A (cell division cycle 14A)
- CHRNA4 (cholinergic receptor nicotinic alpha 4 subunit)
- CYP4F8 (cytochrome P450 family 4 subfamily F member 8)
- DKK3 (dickkopf Wnt signaling pathway inhibitor 3)
- FCGR1A (Fc gamma receptor Ia)
- FLJ11292
- FOXO4 (forkhead box O4)
- FSD1 (fibronectin type III and SPRY domain containing 1)
- GAB1 (GRB2 associated binding protein 1)
- GPR161 (G protein-coupled receptor 161)
- GRHL2 (grainyhead like transcription factor 2)
- GRK5 (G protein-coupled receptor kinase 5)
- GSN (gelsolin)
- GULP1 (GULP PTB domain containing engulfment adaptor 1)
- HCFC1 (host cell factor C1)
- IGFBP5 (insulin like growth factor binding protein 5)
- ITGB5 (integrin subunit beta 5)
- KIAA0513 (KIAA0513)
- KLF12 (KLF transcription factor 12)
- KLHL22 (kelch like family member 22)
- LPAR3 (lysophosphatidic acid receptor 3)
- LRP5 (LDL receptor related protein 5)
- LTA (lymphotoxin alpha)
- MAPK8IP3 (mitogen-activated protein kinase 8 interacting protein 3)
- MCF2 (MCF.2 cell line derived transforming sequence)
- MDM2 (MDM2 proto-oncogene)
- MEG3 (maternally expressed 3)
- MISP (mitotic spindle positioning)
- MYL11 (myosin light chain 11)
- NAB1 (NGFI-A binding protein 1)
- NR4A2 (nuclear receptor subfamily 4 group A member 2)
- OR12D3 (olfactory receptor family 12 subfamily D member 3)
- OTOF (otoferlin)
- PDE8B (phosphodiesterase 8B)
- PDLIM5 (PDZ and LIM domain 5)
- PEG10 (paternally expressed 10)
- PHC1 (polyhomeotic homolog 1)
- PHF20L1 (PHD finger protein 20 like 1)
- PIK3R4 (phosphoinositide-3-kinase regulatory subunit 4)
- PITX2 (paired like homeodomain 2)
- PLA2G3 (phospholipase A2 group III)
- POMT2 (protein O-mannosyltransferase 2)
- PORCN (porcupine O-acyltransferase)
- POU6F2 (POU class 6 homeobox 2)
- PPP1R2C (PPP1R2 family member C)
- PRKAR1B (protein kinase cAMP-dependent type I regulatory subunit beta)
- PRKCE (protein kinase C epsilon)
- PSG1 (pregnancy specific beta-1-glycoprotein 1)
- PVR (PVR cell adhesion molecule)
- RB1 (RB transcriptional corepressor 1)
- RBFOX1 (RNA binding fox-1 homolog 1)
- RIPOR1 (RHO family interacting cell polarization regulator 1)
- ROCK2 (Rho associated coiled-coil containing protein kinase 2)
- RUNX1 (RUNX family transcription factor 1)
- SCHIP1 (schwannomin interacting protein 1)
- SEMA6D (semaphorin 6D)
- SETBP1 (SET binding protein 1)
- SH2D1A (SH2 domain containing 1A)
- SLC17A2 (solute carrier family 17 member 2)
- SLC6A6 (solute carrier family 6 member 6)
- SNAPC2 (small nuclear RNA activating complex polypeptide 2)
- SPTAN1 (spectrin alpha, non-erythrocytic 1)
- SSTR5 (somatostatin receptor 5)
- SYCP2 (synaptonemal complex protein 2)
- TADA3 (transcriptional adaptor 3)
- TAOK2 (TAO kinase 2)
- TAT (tyrosine aminotransferase)
- TEKT2 (tektin 2)
- TLR5 (toll like receptor 5)
- TMEM259 (transmembrane protein 259)
- TPMT (thiopurine S-methyltransferase)
- TRPC2 (transient receptor potential cation channel subfamily C member 2 (pseudogene))
- TRPC3 (transient receptor potential cation channel subfamily C member 3)
- UNC93A (unc-93 homolog A)
- USP27X (ubiquitin specific peptidase 27 X-linked)
- VASH2 (vasohibin 2)
- VNN1 (vanin 1)
- XIAP (X-linked inhibitor of apoptosis)
- XYLB (xylulokinase)
- ZNF442 (zinc finger protein 442)
- ZNF688 (zinc finger protein 688)

Decreased expression (100):
- IPO8 (importin 8)
- GARRE1 (granule associated Rac and RHOG effector 1)
- STBD1 (starch binding domain 1)
- FHOD1 (formin homology 2 domain containing 1)
- TEC (tec protein tyrosine kinase)
- ADAM15 (ADAM metallopeptidase domain 15)
- CLCF1 (cardiotrophin like cytokine factor 1)
- ASAP1-IT1 (ASAP1 intronic transcript 1)
- GNG3 (G protein subunit gamma 3)
- ZKSCAN3 (zinc finger with KRAB and SCAN domains 3)
- SLC12A9 (solute carrier family 12 member 9)
- GABRA2 (gamma-aminobutyric acid type A receptor subunit alpha2)
- OPRPN (opiorphin prepropeptide)
- ZNF696 (zinc finger protein 696)
- FBXW4P1 (F-box and WD repeat domain containing 4 pseudogene 1)
- ZC3H12A (zinc finger CCCH-type containing 12A)
- NUS1P3 (NUS1 pseudogene 3)
- TBC1D17 (TBC1 domain family member 17)
- PIEZO1 (piezo type mechanosensitive ion channel component 1 (Er blood group))
- DUSP8 (dual specificity phosphatase 8)
- KRT81 (keratin 81)
- POM121L2 (POM121 transmembrane nucleoporin like 2)
- KANSL1L (KAT8 regulatory NSL complex subunit 1 like)
- DHRS11 (dehydrogenase/reductase 11)
- C5 (complement C5)
- TMEM184C (transmembrane protein 184C)
- GCH1 (GTP cyclohydrolase 1)
- PITPNM1 (phosphatidylinositol transfer protein membrane associated 1)
- TNS2 (tensin 2)
- QTRT1 (queuine tRNA-ribosyltransferase catalytic subunit 1)
- ALS2CL (ALS2 C-terminal like)
- TMEM53 (transmembrane protein 53)
- RPS21 (ribosomal protein S21)
- TAF5L (TATA-box binding protein associated factor 5 like)
- DGAT1 (diacylglycerol O-acyltransferase 1)
- ZNF232 (zinc finger protein 232)
- SGMS1 (sphingomyelin synthase 1)
- PAK1 (p21 (RAC1) activated kinase 1)
- PLTP (phospholipid transfer protein)
- KIAA0319L (KIAA0319 like)
- OR7E156P (olfactory receptor family 7 subfamily E member 156 pseudogene)
- TBL3 (transducin beta like 3)
- IFT140 (intraflagellar transport 140)
- PPP4R3B (protein phosphatase 4 regulatory subunit 3B)
- CHMP7 (charged multivesicular body protein 7)
- SPATA2L (spermatogenesis associated 2 like)
- STAG3L4 (STAG3 cohesin complex component like 4 (pseudogene))
- AMDHD2 (amidohydrolase domain containing 2)
- YY2 (YY2 transcription factor)
- PKIG (cAMP-dependent protein kinase inhibitor gamma)
- ZNF37BP (zinc finger protein 37B, pseudogene)
- DDX31 (DEAD-box helicase 31)
- COL19A1 (collagen type XIX alpha 1 chain)
- INHBE (inhibin subunit beta E)
- LGALS1 (galectin 1)
- CHML (CHM like Rab escort protein)
- KCNMB1 (potassium calcium-activated channel subfamily M regulatory beta subunit 1)
- NHEJ1 (non-homologous end joining factor 1)
- CD70 (CD70 molecule)
- SND1-IT1 (SND1 intronic transcript 1)
- ADAM23 (ADAM metallopeptidase domain 23)
- GSTA4 (glutathione S-transferase alpha 4)
- INO80D (INO80 complex subunit D)
- NOD1 (nucleotide binding oligomerization domain containing 1)
- SLC25A15 (solute carrier family 25 member 15)
- BEX1 (brain expressed X-linked 1)
- MAVS (mitochondrial antiviral signaling protein)
- FJX1 (four-jointed box kinase 1)
- ZNF304 (zinc finger protein 304)
- STIMATE (STIM activating enhancer)
- LRRC20 (leucine rich repeat containing 20)
- LZTR1 (leucine zipper like post translational regulator 1)
- INPP5E (inositol polyphosphate-5-phosphatase E)
- POLDIP2 (DNA polymerase delta interacting protein 2)
- B3GNT1
- MFSD12 (major facilitator superfamily domain containing 12)
- ZCWPW1 (zinc finger CW-type and PWWP domain containing 1)
- OXTR (oxytocin receptor)
- XYLT2 (xylosyltransferase 2)
- DAD1 (defender against cell death 1)
- TRIM68 (tripartite motif containing 68)
- ALDH2 (aldehyde dehydrogenase 2 family member)
- AXIN1 (axin 1)
- LINC00339 (long independently transcribed non-coding RNA 339)
- METTL2B (methyltransferase 2B, tRNA N3-cytidine)
- ASPN (asporin)
- RAB3A (RAB3A, member RAS oncogene family)
- MMP9 (matrix metallopeptidase 9)
- PPP1R3C (protein phosphatase 1 regulatory subunit 3C)
- SPATA1 (spermatogenesis associated 1)
- PIK3R5 (phosphoinositide-3-kinase regulatory subunit 5)
- RAPGEFL1 (Rap guanine nucleotide exchange factor like 1)
- MLPH (melanophilin)
- ARID5A (AT-rich interaction domain 5A)
- NNAT (neuronatin)
- KLF1 (KLF transcription factor 1)
- TRIM45 (tripartite motif containing 45)
- TMEM120B (transmembrane protein 120B)
- POLL (DNA polymerase lambda)
- GUSBP3 (GUSB pseudogene 3)
